Organism: Homo sapiens
Source: Enrichr library LINCS L1000 Chem Pert
Set type: genes differentially expressed after treatment with a drug or compound
Resource: https://clue.io/

Up-regulated or higher (81):
DECR2, SLC22A1, RPL31, PRMT2, SLC38A7, ZNF821, DEFB1, MIA2, CEP104, GNAT1, ADCYAP1R1, HTR3A, BMP15, SLC30A10, MUC3A, TOX4, AKR1A1, TAF7L, PLXNB1, HAVCR1, CLU, IL22RA1, SQLE, SRC, ULK2,
WASHC3, SERPINB3, KDM4A, AKIRIN2-AS1, HRC, POLR3F, CLCNKB, ACO2, ITGBL1, P2RY2, NQO2, ARHGAP28, POP5, L1CAM, XYLB, IL21R, DTNA, ASAP2, CRTAP, AZGP1P1, HEATR1, APOA1, SPINK2, NOL7, DR1,
ARMCX6, SNCA, ACSF2, ITIH3, CD84, COL4A3, ENSA, GOLPH3, PMPCB, CEP68, NPHS1, RFX1, PODXL, IDH3A, GAA, KRT84, ITGA2B, CDC40, SNAPC3, TMEM144, ZNF83, DNAI2, SLC29A1, PLSCR2, RNASEH2A,
CLEC16A, PLXDC1, SRPK3, RIMS2, LILRB3, SOD2

Down-regulated or lower (146):
- ABCC6 (ATP binding cassette subfamily C member 6)
- ABHD3 (abhydrolase domain containing 3, phospholipase)
- ABR (ABR activator of RhoGEF and GTPase)
- ACAT2 (acetyl-CoA acetyltransferase 2)
- ADAM28 (ADAM metallopeptidase domain 28)
- ADAM5 (ADAM metallopeptidase domain 5 (pseudogene))
- ADAMTS9 (ADAM metallopeptidase with thrombospondin type 1 motif 9)
- ADGRB1 (adhesion G protein-coupled receptor B1)
- ADK (adenosine kinase)
- ADM (adrenomedullin)
- ADSS2 (adenylosuccinate synthase 2)
- AFG3L2 (AFG3 like matrix AAA peptidase subunit 2)
- AGPAT1 (1-acylglycerol-3-phosphate O-acyltransferase 1)
- AKR1C1 (aldo-keto reductase family 1 member C1)
- ALDH4A1 (aldehyde dehydrogenase 4 family member A1)
- ALOX5AP (arachidonate 5-lipoxygenase activating protein)
- ANXA11 (annexin A11)
- AP1S1 (adaptor related protein complex 1 subunit sigma 1)
- AP1S2 (adaptor related protein complex 1 subunit sigma 2)
- APMAP (adipocyte plasma membrane associated protein)
- APOC4 (apolipoprotein C4)
- APOE (apolipoprotein E)
- APOOL (apolipoprotein O like)
- ARFGEF1 (ARF guanine nucleotide exchange factor 1)
- ARHGAP11A (Rho GTPase activating protein 11A)
- ARHGAP35 (Rho GTPase activating protein 35)
- ARID3B (AT-rich interaction domain 3B)
- ARID4B (AT-rich interaction domain 4B)
- ARTN (artemin)
- ASMT (acetylserotonin O-methyltransferase)
- B4GALT1 (beta-1,4-galactosyltransferase 1)
- BACE2 (beta-secretase 2)
- BCLAF1 (BCL2 associated transcription factor 1)
- BFAR (bifunctional apoptosis regulator)
- BMP7 (bone morphogenetic protein 7)
- BSPRY (B-box and SPRY domain containing)
- BTBD3 (BTB domain containing 3)
- C2 (complement C2)
- C2CD2 (C2 calcium dependent domain containing 2)
- C6orf47 (chromosome 6 open reading frame 47)
- CACNB1 (calcium voltage-gated channel auxiliary subunit beta 1)
- CACYBP (calcyclin binding protein)
- CADM4 (cell adhesion molecule 4)
- CALCRL (calcitonin receptor like receptor)
- CAPRIN2 (caprin family member 2)
- CASP3 (caspase 3)
- CCDC25 (coiled-coil domain containing 25)
- CCDC81 (coiled-coil domain containing 81)
- CCL18 (C-C motif chemokine ligand 18)
- CD163 (CD163 molecule)
- CDK2 (cyclin dependent kinase 2)
- CDKN2A (cyclin dependent kinase inhibitor 2A)
- CELSR3 (cadherin EGF LAG seven-pass G-type receptor 3)
- CGA (glycoprotein hormones, alpha polypeptide)
- CHRNG (cholinergic receptor nicotinic gamma subunit)
- CIAPIN1 (cytokine induced apoptosis inhibitor 1)
- CLCN7 (Cl-/H+ antiporter 7)
- COBLL1 (cordon-bleu WH2 repeat protein like 1)
- COL4A1 (collagen type IV alpha 1 chain)
- COPS8 (COP9 signalosome subunit 8)
- CREB3L1 (cAMP responsive element binding protein 3 like 1)
- CTNNA1 (catenin alpha 1)
- CTNND1 (catenin delta 1)
- CTTN (cortactin)
- DBP (D-box binding PAR bZIP transcription factor)
- DCPS (decapping enzyme, scavenger)
- DDX27 (DEAD-box helicase 27)
- DLG3 (discs large MAGUK scaffold protein 3)
- DOCK9 (dedicator of cytokinesis 9)
- DPT (dermatopontin)
- DSG2 (desmoglein 2)
- DUSP3 (dual specificity phosphatase 3)
- EBP (EBP cholestenol delta-isomerase)
- EDA (ectodysplasin A)
- ENPP1 (ectonucleotide pyrophosphatase/phosphodiesterase 1)
- EPHB3 (EPH receptor B3)
- EPS8 (EGFR pathway substrate 8, signaling adaptor)
- ERG (ETS transcription factor ERG)
- ESR1 (estrogen receptor 1)
- ETS2 (ETS proto-oncogene 2, transcription factor)
- FAM13A (family with sequence similarity 13 member A)
- FBLN5 (fibulin 5)
- FBXW10B (F-box and WD repeat domain containing 10B)
- FGFR2 (fibroblast growth factor receptor 2)
- FLJ13224 (uncharacterized LOC79857)
- FOSL2 (FOS like 2, AP-1 transcription factor subunit)
- FPR2 (formyl peptide receptor 2)
- FRZB (frizzled related protein)
- GAS8-AS1 (GAS8 antisense RNA 1)
- GATA3 (GATA binding protein 3)
- GRM2 (glutamate metabotropic receptor 2)
- GSTZ1 (glutathione S-transferase zeta 1)
- GUF1 (GTP binding elongation factor GUF1)
- GYS1 (glycogen synthase 1)
- H3-3B (H3.3 histone B)
- HDC (histidine decarboxylase)
- HGFAC (HGF activator)
- HIKESHI (heat shock protein nuclear import factor hikeshi)
- HLA-DRA (major histocompatibility complex, class II, DR alpha)
- HMBS (hydroxymethylbilane synthase)
- HNRNPH2 (heterogeneous nuclear ribonucleoprotein H2)
- IFNA2 (interferon alpha 2)
- INPP1 (inositol polyphosphate-1-phosphatase)
- ITGB3 (integrin subunit beta 3)
- JADE2 (jade family PHD finger 2)
- LAMA3 (laminin subunit alpha 3)
- LINC01558 (long intergenic non-protein coding RNA 1558)
- MAGEB2 (MAGE family member B2)
- MAPKAPK5 (MAPK activated protein kinase 5)
- MAPKBP1 (mitogen-activated protein kinase binding protein 1)
- METRN (meteorin, glial cell differentiation regulator)
- MNAT1 (MNAT1 component of CDK activating kinase)
- MRPS2 (mitochondrial ribosomal protein S2)
- NAXD (NAD(P)HX dehydratase)
- NFE2L2 (NFE2 like bZIP transcription factor 2)
- NPBWR2 (neuropeptides B and W receptor 2)
- NPRL2 (NPR2 like, GATOR1 complex subunit)
- NR2F6 (nuclear receptor subfamily 2 group F member 6)
- NRCAM (neuronal cell adhesion molecule)
- OXA1L (OXA1L mitochondrial inner membrane insertase)
- PAK6 (p21 (RAC1) activated kinase 6)
- PIN1 (peptidylprolyl cis/trans isomerase, NIMA-interacting 1)
- PLA2G4A (phospholipase A2 group IVA)
- PLPP1 (phospholipid phosphatase 1)
- PMP22 (peripheral myelin protein 22)
- PMPCA (peptidase, mitochondrial processing subunit alpha)
- PNLIPRP2 (pancreatic lipase related protein 2 (gene/pseudogene))
- PRR15L (proline rich 15 like)
- PSME2 (proteasome activator subunit 2)
- RAI14 (retinoic acid induced 14)
- RARB (retinoic acid receptor beta)
- RBM6 (RNA binding motif protein 6)
- RFC2 (replication factor C subunit 2)
- RHOV (ras homolog family member V)
- SLC25A16 (solute carrier family 25 member 16)
- ST3GAL6 (ST3 beta-galactoside alpha-2,3-sialyltransferase 6)
- TAF4 (TATA-box binding protein associated factor 4)
- TIMM17B (translocase of inner mitochondrial membrane 17B)
- TMEM230 (transmembrane protein 230)
- TOMM70 (translocase of outer mitochondrial membrane 70)
- TPD52L2 (TPD52 like 2)
- TSPAN4 (tetraspanin 4)
- USP1 (ubiquitin specific peptidase 1)
- WDR83OS (WD repeat domain 83 opposite strand)
- ZNF586 (zinc finger protein 586)
- ZSWIM1 (zinc finger SWIM-type containing 1)

Gene set: CPC006 NCIH508 6H-ski ii-40.0
